# Diphenhydramine_A-172

Organism: Homo sapiens
Source: Harmonizome dataset Tahoe Therapeutics Tahoe 100M Perturbation Atlas
Set type: drug perturbation
Association: gene-drug perturbation associations by differential expression of gene following drug perturbation
Measurement: gene expression by RNA-seq

Diphenhydramine perturbation in A-172 cell line (Tahoe Therapeutics)

Increased expression (100):
- AKAP12 (A-kinase anchoring protein 12)
- DCBLD2 (discoidin, CUB and LCCL domain containing 2)
- FTH1 (ferritin heavy chain 1)
- FBN1 (fibrillin 1)
- CD44 (CD44 molecule (IN blood group))
- HSP90AB1 (heat shock protein 90 alpha family class B member 1)
- ABCA1 (ATP binding cassette subfamily A member 1)
- SPTBN1 (spectrin beta, non-erythrocytic 1)
- STAT1 (signal transducer and activator of transcription 1)
- B2M (beta-2-microglobulin)
- MT2A (metallothionein 2A)
- TRIO (trio Rho guanine nucleotide exchange factor)
- MYOF (myoferlin)
- ERRFI1 (ERBB receptor feedback inhibitor 1)
- MYH9 (myosin heavy chain 9)
- PLOD2 (procollagen-lysine,2-oxoglutarate 5-dioxygenase 2)
- TMSB4X (thymosin beta 4 X-linked)
- FLNB (filamin B)
- KLF7 (KLF transcription factor 7)
- COL3A1 (collagen type III alpha 1 chain)
- ITGB1 (integrin subunit beta 1)
- LOXL2 (lysyl oxidase like 2)
- THBS2 (thrombospondin 2)
- IFIT3 (interferon induced protein with tetratricopeptide repeats 3)
- CTSB (cathepsin B)
- HSP90AA1 (heat shock protein 90 alpha family class A member 1)
- SPARC (secreted protein acidic and cysteine rich)
- SFTPA2 (surfactant protein A2)
- NFE2L1 (NFE2 like bZIP transcription factor 1)
- NHS (NHS actin remodeling regulator)
- ELL2 (elongation factor for RNA polymerase II 2)
- PRELID2 (PRELI domain containing 2)
- COL1A2 (collagen type I alpha 2 chain)
- ARRDC3 (arrestin domain containing 3)
- ANXA2 (annexin A2)
- UAP1 (UDP-N-acetylglucosamine pyrophosphorylase 1)
- ANKRD36 (ankyrin repeat domain 36)
- AHNAK2 (AHNAK nucleoprotein 2)
- APP (amyloid beta precursor protein)
- IGFBP3 (insulin like growth factor binding protein 3)
- TNIP1 (TNFAIP3 interacting protein 1)
- HSP90B1 (heat shock protein 90 beta family member 1)
- BHLHE40 (basic helix-loop-helix family member e40)
- PSD3 (pleckstrin and Sec7 domain containing 3)
- STC1 (stanniocalcin 1)
- FLNA (filamin A)
- PGK1 (phosphoglycerate kinase 1)
- PPFIBP1 (PPFIB scaffold protein 1)
- EIF2AK2 (eukaryotic translation initiation factor 2 alpha kinase 2)
- NAV1 (neuron navigator 1)
- TPM3 (tropomyosin 3)
- CRIM1 (cysteine rich transmembrane BMP regulator 1)
- CANX (calnexin)
- SERPINE2 (serpin family E member 2)
- DPYSL3 (dihydropyrimidinase like 3)
- DST (dystonin)
- SLC22A23 (solute carrier family 22 member 23)
- NPM1 (nucleophosmin 1)
- ANO6 (anoctamin 6)
- EEF2 (eukaryotic translation elongation factor 2)
- YWHAQ (tyrosine 3-monooxygenase/tryptophan 5-monooxygenase activation protein theta)
- CALR (calreticulin)
- PARP14 (poly(ADP-ribose) polymerase family member 14)
- HNRNPU (heterogeneous nuclear ribonucleoprotein U)
- LAMB1 (laminin subunit beta 1)
- CLU (clusterin)
- PTMA (prothymosin alpha)
- SLC8A1 (solute carrier family 8 member A1)
- CALM2 (calmodulin 2)
- SERPINE1 (serpin family E member 1)
- TLN1 (talin 1)
- SRRM2 (serine/arginine repetitive matrix 2)
- MYL6 (myosin light chain 6)
- ADAR (adenosine deaminase RNA specific)
- KCNMA1 (potassium calcium-activated channel subfamily M alpha 1)
- ENO1 (enolase 1)
- KDM3A (lysine demethylase 3A)
- RHOBTB3 (Rho related BTB domain containing 3)
- TDRD7 (tudor domain containing 7)
- EIF4G2 (eukaryotic translation initiation factor 4 gamma 2)
- RAI1 (retinoic acid induced 1)
- SAMD9 (sterile alpha motif domain containing 9)
- BNIP3L (BCL2 interacting protein 3 like)
- SBF2 (SET binding factor 2)
- COL5A2 (collagen type V alpha 2 chain)
- RPS2 (ribosomal protein S2)
- SP3 (Sp3 transcription factor)
- IFIH1 (interferon induced with helicase C domain 1)
- LDHA (lactate dehydrogenase A)
- IFI16 (interferon gamma inducible protein 16)
- DDX60L (DExD/H-box 60 like)
- C1D (C1D nuclear receptor corepressor)
- SPTAN1 (spectrin alpha, non-erythrocytic 1)
- OPTN (optineurin)
- RNF213 (ring finger protein 213)
- HIVEP3 (HIVEP zinc finger 3)
- XPO1 (exportin 1)
- IQGAP1 (IQ motif containing GTPase activating protein 1)
- RSAD2 (radical S-adenosyl methionine domain containing 2)
- PPP1R15A (protein phosphatase 1 regulatory subunit 15A)

Decreased expression (100):
GAPDH, ADAMTS6, NDRG1, CDH13, LOX, TMSB10, PODXL, ABI3BP, RABGEF1, PLAT, P4HB, KCNQ5, TIMP2, CD99, TAOK1, VIM, TAGLN2, FN1, COPA, SCD, MRPS6, ZC3HAV1, TAPBP, HERC4, IARS1,
S100A6, BSG, GNB1, ASH1L, INSIG1, SLC38A2, S100A10, SLC39A11, RAB1A, POTEF, RAB7A, NUFIP2, GFPT1, ZFAND3, CDK13, EGFR, ACTG1, HSPA5, LOC112694756, SRPK2, CCND1, SUCNR1, ZCCHC7, ASCC3, CYTH3,
SEC31A, FBXO11, PFN1, INTS6, BMPR2, ANKRD10, FBXL7, VTI1A, BPTF, BIRC6, HLA-B, LARP1B, UBE2R2, RASAL2, MAP1B, PRKAG2, MSI2, ANKHD1, ARID4B, MAP4, ITCH, PARD3, IGF2BP2, JAZF1, KCMF1,
TTC3, GTF2IRD1, ZNF207, TMEM263, SLCO1B3-SLCO1B7, ZSWIM6, HSPB1, PHLDA1, USP34, PIK3C2A, FLT1, RPS6KA2, ARIH1, LRCH3, GLG1, MAPKAP1, FADS2, TUBB, SYT1, PABPC1, SOD2, GNAS, SORBS2, KDM4B, EXOC6B
